IFRD2
Homo sapiens, CM4AI KOLF21J CRISPRi Gene Perturbation Atlas, Harmonizome

Up-regulated genes (230):
ZG16, CBLIF, MAPK6, CCDC83, ZFPM1, C22orf31, PMEL, RPL38, CIMAP1C, C10orf90, CHTOP, CORO6, ITM2C, SLC22A25, SEC23IP, PRSS54, GLYATL1B, CDHR4, KLF2, C15orf62, CLEC19A, TOP3A, CSNK2A2IP, OR52P1, PGA3,
BFSP2, BEX5, KLHL1, OAS3, ADAM2, CAPN9, BIRC7, RPS14, GUK1, TGFB3, LMOD2, CCL5, MYBPHL, AADACL3, GYPB, SLC9C2, SERF2, PHRF1, TEX38, LTA, PKDREJ, CFAP144, GNAQ, FFAR2, APOL1,
CST11, RXRA, SMIM17, DNAJB13, MS4A5, LRIT3, LAPTM4A, GRAP2, CCDC187, PYHIN1, USH1C, SET, PLCH2, SRSF4, ITGB1BP2, CMPK2, VIT, SGK3, C19orf67, EGR2, SHISA3, KCNK3, C1GALT1C1L, KLRK1, ZNF467,
DLX3, MEP1A, OR56A4, GABRA4, KCNMB1, LYVE1, DEFA5, SLC38A3, ZNF557, SHOX, DYNAP, NXNL1, STX6, ZNF257, TEX35, IFIT2, CFAP299, SERINC4, RAB7A, STX7, GRAMD4, TYRO3, KLHL7, CFI, LPO,
CYP27B1, TMEM229A, MTNR1B, IZUMO3, FGF21, SLC9A3, RGPD5, DHODH, GPR12, SHROOM2, CLPSL1, LRG1, CPHXL2, ARMH2, EDA2R, RPL30, CHRM1, ATP13A5, CLN3, CARD16, SRGN, TEKT2, TBC1D1, OR56A3, OAT,
LAMP3, MARCOL, GJA5, TEX53, DUXB, TNFRSF6B, PRPH2, SYNDIG1L, CDKN2A, SLC34A3, TACR2, GBA3, OR6B1, GAD1, TCEA3, ATP10B, ZNF575, CYP4B1, ELSPBP1, ADAMTSL5, CFAP20, POM121L2, MS4A15, VPS4A, SLC35G6,
GTF2H4, ITGAD, HMX3, EDARADD, CRYBA1, CST1, CALHM1, MTBP, CEBPG, TAS2R46, NPFF, PAG1, WT1, TESPA1, ACRV1, TMEM229B, CTAGE9, SH3BGR, LY86, SHCBP1L, SLC39A4, CEACAM16, MSX2, KCNK6, SPATA25,
FAM110C, CACNA1S, HNRNPA1L2, ANXA7, B3GNT5, NFYC, GDF9, PAGE4, ACTL10, KCNE4, ENDOU, CDC14A, CALHM2, CCDC142, TBPL2, POU3F2, CFP, DRC7, MYZAP, MAG, AGO4, CALML5, IGIP, CCL23, TMEM59L,
RSPO1, PKD2L1, SPINK14, TECRL, PEAK3, NKX3-1, H4C3, CXorf49C, RPL15, GPR52, F2RL3, C2CD4B, TNC, ATXN2L, TMEM88, CHI3L1, TMIGD2, NPIPA3, TMEM236, SYCP2, CDC73, GASK1B, FGFBP1, TF, DYNLT5,
KLK2, MAP1LC3C, FBXO47, RP1, FGL2
